Organism: Homo sapiens
Source: Harmonizome dataset Carcinogenome Chemical Perturbation Carcinogenicity Signatures
Set type: small molecule perturbation
Association: gene-small molecule perturbation associations by differential expression of gene following small molecule perturbation
Measurement: gene expression by L1000 assay

Increased expression (28):
LCN2, GNAI1, PACSIN3, RPP38, IKZF1, P4HTM, PRKCH, E2F2, NOTCH1, IDE, LPAR2, TBPL1, PCK2, PMM2, STXBP2, MYC, DNMT3A, SDHB, WDR7, EIF4EBP1, H2BC12, ABCB6, NQO2, MCM3, PLSCR1,
PIP4K2B, TP53, MELK

Decreased expression (30):
LDHD, HERPUD1, PCNA, TLCD3A, FGFR4, PLK1, HSD17B11, PLEKHJ1, IARS2, OXA1L, ST6GALNAC2, RPIA, EIF5, CCNB2, ADI1, NGRN, DNTTIP2, SNX11, TLR4, CRELD2, PRPF4, PTPRK, TLE1, PKIG, YME1L1,
NVL, BCAS4, ZNF274, TFRC, HMGCS1

Gene list: CRCGN009_HEPG2_24H:N13
9-ethyl-9h-carbazol-3-amine hydrochloride 20.26 um perturbation at 24 h in HEPG2 (Carcinogenome)
